phenanthridinone-1115
Homo sapiens, Harmonizome dataset CMAP Signatures of Differentially Expressed Genes for Small Molecules

Set type: small molecule perturbation
Association: gene-small molecule associations by differential expression of gene following small molecule perturbation
Measurement: gene expression by microarray

Increased expression (98):
- ADA (adenosine deaminase)
- ADCY3 (adenylate cyclase 3)
- ADPGK (ADP dependent glucokinase)
- ALDH1A3 (aldehyde dehydrogenase 1 family member A3)
- ALDH6A1 (aldehyde dehydrogenase 6 family member A1)
- ATP8B1 (ATPase phospholipid transporting 8B1)
- BAZ1B (bromodomain adjacent to zinc finger domain 1B)
- BICD2 (BICD cargo adaptor 2)
- BMP7 (bone morphogenetic protein 7)
- BNIP1 (BCL2 interacting protein 1)
- CEP68 (centrosomal protein 68)
- CEP72 (centrosomal protein 72)
- CIAO1 (cytosolic iron-sulfur assembly component 1)
- CLK3 (CDC like kinase 3)
- COQ8A (coenzyme Q8A)
- CPT1A (carnitine palmitoyltransferase 1A)
- CYP1A1 (cytochrome P450 family 1 subfamily A member 1)
- CYP1B1 (cytochrome P450 family 1 subfamily B member 1)
- DCUN1D2 (defective in cullin neddylation 1 domain containing 2)
- DDIT4 (DNA damage inducible transcript 4)
- DIP2A (DIP2 acetate--CoA ligase A)
- DNAJC16 (DnaJ heat shock protein family (Hsp40) member C16)
- DTNA (dystrobrevin alpha)
- EEF2KMT (eukaryotic elongation factor 2 lysine methyltransferase)
- EGR3 (early growth response 3)
- ELOVL2 (ELOVL fatty acid elongase 2)
- ENO2 (enolase 2)
- ERCC1 (ERCC excision repair 1, endonuclease non-catalytic subunit)
- FLJ42627 (uncharacterized LOC645644)
- FZD7 (frizzled class receptor 7)
- GAREM1 (GRB2 associated regulator of MAPK1 subtype 1)
- GOLGA2 (golgin A2)
- GPHN (gephyrin)
- GRAMD4 (GRAM domain containing 4)
- GTPBP1 (GTP binding protein 1)
- GTPBP4 (GTP binding protein 4)
- HNRNPD (heterogeneous nuclear ribonucleoprotein D)
- IGFBP6 (insulin like growth factor binding protein 6)
- INF2 (inverted formin 2)
- IRF7 (interferon regulatory factor 7)
- JARID2 (jumonji and AT-rich interaction domain containing 2)
- JUND (JunD proto-oncogene, AP-1 transcription factor subunit)
- KCTD13 (potassium channel tetramerization domain containing 13)
- KIF1A (kinesin family member 1A)
- KRCC1 (lysine rich coiled-coil 1)
- LAMA3 (laminin subunit alpha 3)
- LCP1 (lymphocyte cytosolic protein 1)
- LINS1 (lines homolog 1)
- LPCAT4 (lysophosphatidylcholine acyltransferase 4)
- MECP2 (methyl-CpG binding protein 2)
- MID1 (midline 1)
- MINDY3 (MINDY lysine 48 deubiquitinase 3)
- MLXIP (MLX interacting protein)
- MTA1 (metastasis associated 1)
- MTMR3 (myotubularin related protein 3)
- MYL12A (myosin light chain 12A)
- MYLIP (myosin regulatory light chain interacting protein)
- MYO19 (myosin XIX)
- NAGLU (N-acetyl-alpha-glucosaminidase)
- OGT (O-linked N-acetylglucosamine (GlcNAc) transferase)
- PABPN1 (poly(A) binding protein nuclear 1)
- PCNX4 (pecanex 4)
- PCOLCE2 (procollagen C-endopeptidase enhancer 2)
- PDCD4 (programmed cell death 4)
- PDGFRL (platelet derived growth factor receptor like)
- PDLIM7 (PDZ and LIM domain 7)
- PNRC1 (proline rich nuclear receptor coactivator 1)
- RAB11FIP3 (RAB11 family interacting protein 3)
- RBM28 (RNA binding motif protein 28)
- RELA (RELA proto-oncogene, NF-kB subunit)
- RGP1 (RGP1 partner of RAB6A GEF complex)
- RLIG1 (RNA 5'-phosphate and 3'-OH ligase 1)
- RNFT2 (ring finger protein, transmembrane 2)
- RPS6KA5 (ribosomal protein S6 kinase A5)
- RSL1D1 (ribosomal L1 domain containing 1)
- SLC25A37 (solute carrier family 25 member 37)
- SLK (STE20 like kinase)
- SMAD7 (SMAD family member 7)
- SMARCC2 (SWI/SNF related BAF chromatin remodeling complex subunit C2)
- SMG5 (SMG5 nonsense mediated mRNA decay factor)
- SOX13 (SRY-box transcription factor 13)
- SS18L1 (SS18L1 subunit of BAF chromatin remodeling complex)
- SUPT3H (SPT3 homolog, SAGA and STAGA complex component)
- SYNJ2 (synaptojanin 2)
- TECPR2 (tectonin beta-propeller repeat containing 2)
- TESK2 (testis associated actin remodelling kinase 2)
- TIPARP (TCDD inducible poly(ADP-ribose) polymerase)
- TNFRSF10B (TNF receptor superfamily member 10b)
- UBAP1 (ubiquitin associated protein 1)
- URGCP (upregulator of cell proliferation)
- USP15 (ubiquitin specific peptidase 15)
- USP34 (ubiquitin specific peptidase 34)
- UTP25 (UTP25 small subunit processome component)
- VDAC3 (voltage dependent anion channel 3)
- VPS13C (vacuolar protein sorting 13 homolog C)
- WDR74 (WD repeat domain 74)
- ZNF3 (zinc finger protein 3)
- ZNF813 (zinc finger protein 813)

Decreased expression (100):
ACIN1 ADGRL2 AKTIP ANO10 APPL1 ARAF ARID5B ARRB2 ASB7 ASCC2 ASPSCR1 BCAR3 BMAL2 BPHL CCP110 CD151 CLDN9 CLIC3 COCH COG4 CPTP DELE1 ECHDC1 EDC4 EFNA1
ENAH EPHA4 EXO1 FAR2 GALNT14 GDPD3 GLTP GNA12 GRAMD2B GTF2I HOXA5 HOXC11 HTRA1 ICE2 ID1 IL10RB INPP5A INTS14 KIF15 KMT5A LMBRD1 MAGEH1 MANSC1 MCMBP MKLN1
MLLT11 MMACHC MTR NSMF NUAK1 OSTF1 PHLDA3 PLAC8 PLEKHO1 PP14571 PRSS8 QPRT RBM42 RIT1 RND3 ROBO1 RPS21 RPUSD2 SERPINA3 SLC27A6 SLC29A3 SLC9A2 SPAG1 SPATA2L SQOR
TAF5L TBCCD1 TBL1XR1 TCEAL1 TEAD1 TET3 TGFB3 TMA16 TMED1 TMEM165 TMSB15B TRIM13 TRIM45 TTC17 TUBA4A TWSG1 VAV3 ZBED8 ZBTB10 ZFYVE16 ZIC1 ZNF273 ZNF302 ZNF32 ZNF322P1
